LJP007 MCF7 24H-AT7867-0.37
Homo sapiens, Enrichr library LINCS L1000 Chem Pert

Set type: genes differentially expressed after treatment with a drug or compound
Resource: https://clue.io/

Up-regulated or higher (58):
A2M, ABCA8, AKR1B10, ALDH1A1, ALDH1A3, ANXA10, ARHGAP6, BCHE, CCL20, CCND2, CDH3, CES1, DES, DMD, DPYD, DPYSL3, GATA6, GIMAP4, GOLGA8A, GPX2, HLA-DPA1, HOPX, HOXA5, IFI16, IGL,
IKBKE, ISL1, JUN, KLF2, LAMA4, MGP, MYH11, OAS1, OLFM4, PDLIM3, PDZK1IP1, PEG3, PLAC8, PLN, PTGER4, PTGIS, RBMS1, RGS5, RNF128, RPS4Y1, SCD5, SERPINB4, SESN1, SPINK1, SPTBN1,
SULF1, TBC1D9B, TCN1, TENM1, TFF1, TMT1A, TSPAN8, ZFPM2

Down-regulated or lower (34):
CCNB2, CHI3L1, CLU, CPB1, CRK, CXCL9, DSP, FGFR2, GOLT1B, H2AC6, ID3, IGFBP2, KRT7, MT1E, MT1F, MT1G, MT1H, MT1HL1, MT1X, MT2A, NAT1, NEDD9, ODC1, OXSR1, POLG2,
RAI14, SDC2, SELENOP, SERPINA1, SLC30A1, SLC7A11, STAP2, TNS3, YWHAE
